# LJP005 A549 24H-WH-4-025-0.37

Organism: Homo sapiens
Source: Enrichr library LINCS L1000 Chem Pert
Set type: genes differentially expressed after treatment with a drug or compound
Resource: https://clue.io/

Up-regulated or higher (36):
ADD3, AKR1C1, AKR1C2, AKR1C3, BCL11A, CA12, CCL19, CD24, DEGS1, DSP, FZD7, GPX2, HEY1, HMGCS2, KANK1, MECOM, NPTX2, NR3C1, NR4A2, P4HB, PLEK, PLIN2, RAP1GAP, RNF128, ROBO1,
SATB1, SORL1, ST6GAL1, STK10, TCN1, TFF1, TGFBR3, TIMP3, TSPAN13, UGDH, UGT2B15

Down-regulated or lower (47):
CD9, SERPINE1, TSPAN4, TAGLN, EFEMP1, S100A10, PALLD, ANXA2, ANXA1, HSPH1, SAMD4A, EFHD1, PNMA2, RGS4, MAGEA6, NAV3, GPRC5A, AKAP12, FN1, DKK1, ASNS, IFITM3, TMEM176B, GLIPR1, CCL2,
MAPK13, CALD1, JPT1, COL3A1, TUBB2A, ANXA2P2, ACTA2, LOXL2, COL1A2, MAGEA3, COL5A2, EIF4EBP1, DPYSL2, DLC1, AMIGO2, RAMP1, SYT1, F13A1, TUBB3, LRRC17, COL4A1, STK39
